Organism: Homo sapiens
Source: Harmonizome dataset CM4AI KOLF21J CRISPRi Gene Perturbation Atlas
Set type: gene perturbation
Association: gene-gene perturbation associations by differential expression of gene A following perturbation of gene B
Measurement: gene expression by RNA-seq

Increased expression (238):
ZC3H12D, SLC39A12, SDS, OASL, CACNA1G, LYNX1, LPAR5, ITGBL1, KCNJ9, FGR, PKP1, CFAP45, FGFBP2, MLIP, CPED1, TBPL2, HSPA1L, LHX6, IGIP, TMEM255A, CCN3, NWD1, C17orf113, IRX3, CD6,
LYVE1, ZEB2, UGT1A8, AADACL4, OR1A1, IL6, SLC25A45, ADTRP, IL5RA, HGD, PNMA5, HES3, ARHGAP36, OR4D9, CYP27B1, ITIH3, KRTAP4-1, CHRNA10, BOLA2, PCDHGA11, PRSS21, HRG, ATOH1, COPZ2, OLIG2,
XCL2, TUBB8, MUSK, TAL2, TNIP3, GMFG, LCN10, TMEM82, OR5A1, IL22RA1, CSNK2A2IP, MCHR1, CD300LF, VN1R1, OTOR, FRG2C, LOC124901872, FMO2, TREX2, YIPF7, OTOS, SMIM38, CIMIP2B, MYMK, TMEM272,
SEPTIN12, MEIOSIN, H3-4, GARIN1A, ANKRD40CL, MYEOV, REP15, FAM228A, COX7A1, IZUMO4, PRB1, GPR75, ZACN, CARD18, SLC5A1, ZSCAN5B, ZNF436, UROC1, NPIPB9, HTR3E, F5, GATA1, GDF6, OOSP1, GLIPR1L2,
OR2A12, SCRT2, MS4A4A, CD34, KRT222, KCNK3, TTBK1, OR9Q1, KCNC2, KISS1, FCN3, PCDH12, FOSB, THBD, OR13A1, KLK11, KLK2, CFAP47, ITGB2, AKR1B10, VWA7, SLC32A1, CALHM1, F2RL3, AQP8,
BTNL2, S100A12, SYNE3, HCRT, CDH19, RGS11, CBX8, COMP, C2CD4D, DNAJB13, CFH, MMP13, SYT5, LY6G6D, TRPM8, FAM151A, PTPN7, AGBL4, PLA2G5, IFNE, SDSL, DRC7, CCDC177, GCGR, VTCN1,
ANKRD55, ANKRD53, SCNN1B, AGAP2, SIGLEC15, PSORS1C1, LAMP5, ACTR3C, B4GALNT1, NT5C1B, NUTM1, TNFAIP3, BET1L, ERMARD, TMC7, ST8SIA6, ETFDH, SEC61A2, VPS35, ZFR, DNMT1, PPP1R10, CHKB, GPHRA, TOR1B,
NOX3, HBEGF, EFCAB12, WLS, NUTM2G, TULP2, GJC3, LIPT2-AS1, GGN, SLC5A2, HK1, CCDC186, STRIP2, SLC22A31, ZPBP, VAV1, MLANA, DRD3, ASMT, BCAS1, NAGS, FUT8, ANKRD10, FAAP20, H3C10,
SUPT20H, C3orf22, PRSS51, GNL1, PTPRM, NDRG4, LGI4, RSPO4, MTREX, SLC22A23, ESRRG, RDX, PXDN, SETD4, NLE1, MPLKIP, BMP2K, TARBP1, DNAJA3, MRPL15, GGNBP2, PDXK, UGGT1, FLNA, ZNF626,
ZMYM6, HNRNPAB, EMC10, MEI1, FAIM, SAMTOR, NINJ2, SETD7, NOS2, HS6ST2, PRRC2A, LINGO2, MORF4L1

Decreased expression (113):
- ANAPC2 (anaphase promoting complex subunit 2)
- FGF20 (fibroblast growth factor 20)
- BMP8A (bone morphogenetic protein 8a)
- KLC2 (kinesin light chain 2)
- COL20A1 (collagen type XX alpha 1 chain)
- SYPL2 (synaptophysin like 2)
- SCRG1 (stimulator of chondrogenesis 1)
- LYG2 (lysozyme g2)
- S100A2 (S100 calcium binding protein A2)
- ALDH3B1 (aldehyde dehydrogenase 3 family member B1)
- SLC31A2 (solute carrier family 31 member 2)
- MDGA1 (MAM domain containing glycosylphosphatidylinositol anchor 1)
- LURAP1L (leucine rich adaptor protein 1 like)
- ASPG (asparaginase)
- ADAMTSL2 (ADAMTS like 2)
- BHLHE40 (basic helix-loop-helix family member e40)
- DLX4 (distal-less homeobox 4)
- LBP (lipopolysaccharide binding protein)
- SH2D6 (SH2 domain containing 6)
- CYP2A13 (cytochrome P450 family 2 subfamily A member 13)
- BSND (barttin CLCNK type accessory subunit beta)
- ARGFX (arginine-fifty homeobox)
- SLC5A8 (solute carrier family 5 member 8)
- ARL5C (ARF like GTPase 5C)
- CCDC13 (coiled-coil domain containing 13)
- ORM2 (orosomucoid 2)
- TM4SF19 (transmembrane 4 L six family member 19)
- CES4A (carboxylesterase 4A)
- TP63 (tumor protein p63)
- MYOCOS (myocilin opposite strand)
- ACSBG2 (acyl-CoA synthetase bubblegum family member 2)
- PLIN1 (perilipin 1)
- UFSP1 (UFM1 specific peptidase 1)
- C5 (complement C5)
- SCD (stearoyl-CoA desaturase)
- ZNF823 (zinc finger protein 823)
- NBPF20 (NBPF member 20)
- IL17RC (interleukin 17 receptor C)
- ATP2A1 (ATPase sarcoplasmic/endoplasmic reticulum Ca2+ transporting 1)
- PNPLA3 (patatin like domain 3, 1-acylglycerol-3-phosphate O-acyltransferase)
- GNA14 (G protein subunit alpha 14)
- ZNF585A (zinc finger protein 585A)
- TGFB2 (transforming growth factor beta 2)
- MYL11 (myosin light chain 11)
- CMBL (carboxymethylenebutenolidase homolog)
- HPS5 (HPS5 biogenesis of lysosomal organelles complex 2 subunit 2)
- CLDN10 (claudin 10)
- YWHAH (tyrosine 3-monooxygenase/tryptophan 5-monooxygenase activation protein eta)
- SFPQ (splicing factor proline and glutamine rich)
- CDC42EP3 (CDC42 effector protein 3)
- TMEM260 (transmembrane protein 260)
- LACC1 (laccase domain multifunctional purine nucleosidase 1)
- EFCAB11 (EF-hand calcium binding domain 11)
- UNC79 (unc-79 subunit of NALCN channel complex)
- SLC11A2 (solute carrier family 11 member 2)
- DMWD (DM1 locus, WD repeat containing)
- ECSIT (ECSIT signaling integrator)
- GJC1 (gap junction protein gamma 1)
- ZFP28 (ZFP28 zinc finger protein)
- AOAH (acyloxyacyl hydrolase)
- MRPS14 (mitochondrial ribosomal protein S14)
- ZNF772 (zinc finger protein 772)
- EPHA7 (EPH receptor A7)
- HSF5 (heat shock transcription factor 5)
- TSNAXIP1 (translin associated factor X interacting protein 1)
- PLAC1 (placenta associated 1)
- MAMSTR (MEF2 activating motif and SAP domain containing transcriptional regulator)
- PNMA8C (PNMA family member 8C)
- MARK2 (microtubule affinity regulating kinase 2)
- NDC80 (NDC80 kinetochore complex component)
- SNX22 (sorting nexin 22)
- ALOX12 (arachidonate 12-lipoxygenase, 12S type)
- APEX1 (apurinic/apyrimidinic endodeoxyribonuclease 1)
- HFM1 (helicase for meiosis 1)
- CDC40 (cell division cycle 40)
- CCDC57 (coiled-coil domain containing 57)
- CNMD (chondromodulin)
- UBE2H (ubiquitin conjugating enzyme E2 H)
- MYO19 (myosin XIX)
- RIF1 (replication timing regulatory factor 1)
- AMN1 (antagonist of mitotic exit network 1 homolog)
- FIBCD1 (fibrinogen C domain containing 1)
- FAM111B (FAM111 trypsin like peptidase B)
- CATSPERT (catsper channel auxiliary subunit tau)
- LGR5 (leucine rich repeat containing G protein-coupled receptor 5)
- PROKR1 (prokineticin receptor 1)
- MANBAL (mannosidase beta like)
- APOBEC3D (apolipoprotein B mRNA editing enzyme catalytic subunit 3D)
- TUG1 (taurine up-regulated 1)
- PIP5K1C (phosphatidylinositol-4-phosphate 5-kinase type 1 gamma)
- PTPMT1 (protein tyrosine phosphatase mitochondrial 1)
- SRP14 (signal recognition particle 14)
- SPIN4 (spindlin family member 4)
- MAN2A1 (mannosidase alpha class 2A member 1)
- CYLD (CYLD lysine 63 deubiquitinase)
- NUDCD3 (NudC domain containing 3)
- PRR5 (proline rich 5)
- SEC61G (SEC61 translocon subunit gamma)
- C10orf95 (chromosome 10 open reading frame 95)
- GADD45G (growth arrest and DNA damage inducible gamma)
- FGF19 (fibroblast growth factor 19)
- LOXL3 (lysyl oxidase like 3)
- RBBP6 (RB binding protein 6, ubiquitin ligase)
- B3GAT1 (beta-1,3-glucuronyltransferase 1)
- NHP2 (NHP2 ribonucleoprotein)
- ZIC5 (Zic family zinc finger 5)
- CHD9NB (CHD9 neighbor)
- CAVIN3 (caveolae associated protein 3)
- SERAC1 (serine active site containing 1)
- FANCD2 (FA complementation group D2)
- ZC3H12A (zinc finger CCCH-type containing 12A)
- EIF4E2 (eukaryotic translation initiation factor 4E family member 2)
- EPB41L1 (erythrocyte membrane protein band 4.1 like 1)

Gene set: CTSH
cathepsin H. The protein encoded by this gene is a lysosomal cysteine proteinase important in the overall degradation of lysosomal proteins. It is composed of a dimer of disulfide-linked heavy and light chains, both produced from a single protein precursor. The encoded protein, which belongs to the peptidase C1 protein family, can act both as an aminopeptidase and as an endopeptidase. Increased expression of this gene has been correlated with malignant progression of prostate tumors. [provided by RefSeq, Mar 2010] (NCBI Entrez Gene Database, 1512)
